Organism: Homo sapiens
Source: Harmonizome dataset CMAP Signatures of Differentially Expressed Genes for Small Molecules
Set type: small molecule perturbation
Association: gene-small molecule associations by differential expression of gene following small molecule perturbation
Measurement: gene expression by microarray

Increased expression (97):
- CCNK (cyclin K)
- TCF4 (transcription factor 4)
- HIPK3 (homeodomain interacting protein kinase 3)
- VEGFA (vascular endothelial growth factor A)
- PIGR (polymeric immunoglobulin receptor)
- ARR3 (arrestin 3)
- MMP16 (matrix metallopeptidase 16)
- RBFA (ribosome binding factor A)
- CTTN (cortactin)
- FRMD1 (FERM domain containing 1)
- WSCD1 (WSC domain sialate O sulfotransferase 1)
- PVR (PVR cell adhesion molecule)
- ZMYND11 (zinc finger MYND-type containing 11)
- SMYD2 (SET and MYND domain containing 2)
- MBNL2 (muscleblind like splicing regulator 2)
- GJA4 (gap junction protein alpha 4)
- COL14A1 (collagen type XIV alpha 1 chain)
- BAZ2A (bromodomain adjacent to zinc finger domain 2A)
- LUZP4 (leucine zipper protein 4)
- MINK1 (misshapen like kinase 1)
- AMPH (amphiphysin)
- KIF5C (kinesin family member 5C)
- FOXP3 (forkhead box P3)
- DDX28 (DEAD-box helicase 28)
- CACNB1 (calcium voltage-gated channel auxiliary subunit beta 1)
- PSG11 (pregnancy specific beta-1-glycoprotein 11)
- SP1 (Sp1 transcription factor)
- CLTA (clathrin light chain A)
- RFX2 (regulatory factor X2)
- PDE4DIP (phosphodiesterase 4D interacting protein)
- MECOM (MDS1 and EVI1 complex locus)
- RERE (arginine-glutamic acid dipeptide repeats)
- KLRA1P (killer cell lectin like receptor A1, pseudogene)
- RUNDC3A (RUN domain containing 3A)
- AAK1 (AP2 associated kinase 1)
- HMHB1 (histocompatibility minor HB-1)
- ADH1B (alcohol dehydrogenase 1B (class I), beta polypeptide)
- RIMS2 (regulating synaptic membrane exocytosis 2)
- STARD5 (StAR related lipid transfer domain containing 5)
- MICAL2 (microtubule associated monooxygenase, calponin and LIM domain containing 2)
- DNAJA4 (DnaJ heat shock protein family (Hsp40) member A4)
- EMP1 (epithelial membrane protein 1)
- FBXO2 (F-box protein 2)
- TBC1D8 (TBC1 domain family member 8)
- ESR1 (estrogen receptor 1)
- PDK4 (pyruvate dehydrogenase kinase 4)
- VPS9D1 (VPS9 domain containing 1)
- PXDC1 (PX domain containing 1)
- ENTPD1 (ectonucleoside triphosphate diphosphohydrolase 1)
- EDN3 (endothelin 3)
- PAFAH2 (platelet activating factor acetylhydrolase 2)
- SLC17A7 (solute carrier family 17 member 7)
- F2RL3 (F2R like thrombin or trypsin receptor 3)
- RUNX1T1 (RUNX1 partner transcriptional co-repressor 1)
- MIR9-1HG (MIR9-1 host gene)
- ZER1 (zyg-11 related cell cycle regulator)
- CLIP4 (CAP-Gly domain containing linker protein family member 4)
- CA5B (carbonic anhydrase 5B)
- KCNIP1 (potassium voltage-gated channel interacting protein 1)
- NR6A1 (nuclear receptor subfamily 6 group A member 1)
- AREG (amphiregulin)
- CMKLR2 (chemerin chemokine-like receptor 2)
- DPYSL3 (dihydropyrimidinase like 3)
- CDH2 (cadherin 2)
- A2M (alpha-2-macroglobulin)
- OLFML2A (olfactomedin like 2A)
- SFRP4 (secreted frizzled related protein 4)
- MAP7 (microtubule associated protein 7)
- LIMS2 (LIM zinc finger domain containing 2)
- PDLIM5 (PDZ and LIM domain 5)
- ZNF507 (zinc finger protein 507)
- AKT2 (AKT serine/threonine kinase 2)
- CA11 (carbonic anhydrase 11 (inactive))
- KLK3 (kallikrein related peptidase 3)
- ACVR1B (activin A receptor type 1B)
- FSTL3 (follistatin like 3)
- SIPA1L1 (signal induced proliferation associated 1 like 1)
- RTCA (RNA 3'-terminal phosphate cyclase)
- ABCB4 (ATP binding cassette subfamily B member 4)
- BIN1 (bridging integrator 1)
- VPS50 (VPS50 subunit of EARP/GARPII complex)
- NUP88 (nucleoporin 88)
- MOB3B (MOB kinase activator 3B)
- KRT31 (keratin 31)
- MAN1A1 (mannosidase alpha class 1A member 1)
- NTRK2 (neurotrophic receptor tyrosine kinase 2)
- ZNF484 (zinc finger protein 484)
- ST7L (suppression of tumorigenicity 7 like)
- TIMELESS (timeless circadian regulator)
- CRTAC1 (cartilage acidic protein 1)
- TTC38 (tetratricopeptide repeat domain 38)
- ARHGAP44 (Rho GTPase activating protein 44)
- CSGALNACT1 (chondroitin sulfate N-acetylgalactosaminyltransferase 1)
- CD47 (CD47 molecule)
- HDGFL3 (HDGF like 3)
- TYRO3 (TYRO3 protein tyrosine kinase)
- PYY (peptide YY)

Decreased expression (99):
- SCUBE3 (signal peptide, CUB domain and EGF like domain containing 3)
- RPL23AP32 (ribosomal protein L23a pseudogene 32)
- RAB33A (RAB33A, member RAS oncogene family)
- APOBEC1 (apolipoprotein B mRNA editing enzyme catalytic subunit 1)
- ZIC3 (Zic family zinc finger 3)
- GPC3 (glypican 3)
- LOC729164
- ALS2CL (ALS2 C-terminal like)
- IQCC (IQ motif containing C)
- WFDC2 (WAP four-disulfide core domain 2)
- GDPD3 (glycerophosphodiester phosphodiesterase domain containing 3)
- P2RY11 (purinergic receptor P2Y11)
- ODAD2 (outer dynein arm docking complex subunit 2)
- SPACA9 (sperm acrosome associated 9)
- HCAR3 (hydroxycarboxylic acid receptor 3)
- SMR3A (submaxillary gland androgen regulated protein 3A)
- PYGB (glycogen phosphorylase B)
- CHRNA6 (cholinergic receptor nicotinic alpha 6 subunit)
- RAC3 (Rac family small GTPase 3)
- TP53I3 (tumor protein p53 inducible protein 3)
- AMT (aminomethyltransferase)
- DHRS3 (dehydrogenase/reductase 3)
- RHBDF1 (rhomboid 5 homolog 1)
- CRMP1 (collapsin response mediator protein 1)
- IFNA14 (interferon alpha 14)
- VCPIP1 (valosin containing protein interacting protein 1)
- TNFSF14 (TNF superfamily member 14)
- XYLT2 (xylosyltransferase 2)
- TSPAN13 (tetraspanin 13)
- GADD45G (growth arrest and DNA damage inducible gamma)
- RHBDF2 (rhomboid 5 homolog 2)
- NOD2 (nucleotide binding oligomerization domain containing 2)
- GAA (alpha glucosidase)
- LILRA6 (leukocyte immunoglobulin like receptor A6)
- XPA (XPA, DNA damage recognition and repair factor)
- PGGT1B (protein geranylgeranyltransferase type I subunit beta)
- ITPKC (inositol-trisphosphate 3-kinase C)
- PRKCZ (protein kinase C zeta)
- ZNF862 (zinc finger protein 862)
- MXD3 (MAX dimerization protein 3)
- CBX4 (chromobox 4)
- CORT (cortistatin)
- CPVL (carboxypeptidase vitellogenic like)
- OMG (oligodendrocyte myelin glycoprotein)
- TUBB2A (tubulin beta 2A class IIa)
- FBXL6 (F-box and leucine rich repeat protein 6)
- KCNK5 (potassium two pore domain channel subfamily K member 5)
- SLITRK5 (SLIT and NTRK like family member 5)
- PPM1E (protein phosphatase, Mg2+/Mn2+ dependent 1E)
- OR1G1 (olfactory receptor family 1 subfamily G member 1)
- SLC3A1 (solute carrier family 3 member 1)
- CEP72 (centrosomal protein 72)
- TAS2R10 (taste 2 receptor member 10)
- SSBP3 (single stranded DNA binding protein 3)
- LOC157562
- WDR62 (WD repeat domain 62)
- WDR91 (WD repeat domain 91)
- FRS3 (fibroblast growth factor receptor substrate 3)
- C3orf18 (chromosome 3 open reading frame 18)
- INHBE (inhibin subunit beta E)
- STX1A (syntaxin 1A)
- IL24 (interleukin 24)
- STEAP1 (STEAP family member 1)
- GJA8 (gap junction protein alpha 8)
- PCOLCE2 (procollagen C-endopeptidase enhancer 2)
- EXD3 (exonuclease 3'-5' domain containing 3)
- DUSP8 (dual specificity phosphatase 8)
- LIME1 (Lck interacting transmembrane adaptor 1)
- S100A12 (S100 calcium binding protein A12)
- BSPRY (B-box and SPRY domain containing)
- HTR1B (5-hydroxytryptamine receptor 1B)
- IDI2-AS1 (IDI2 antisense RNA 1)
- CNNM1 (cyclin and CBS domain divalent metal cation transport mediator 1)
- MBL1P (mannose binding lectin 1, pseudogene)
- NELL2 (neural EGFL like 2)
- SLC2A6 (solute carrier family 2 member 6)
- CTRL (chymotrypsin like)
- MVD (mevalonate diphosphate decarboxylase)
- INA (internexin neuronal intermediate filament protein alpha)
- CCDC134 (coiled-coil domain containing 134)
- ZBTB22 (zinc finger and BTB domain containing 22)
- IL1RAPL2 (interleukin 1 receptor accessory protein like 2)
- PODNL1 (podocan like 1)
- AQP9 (aquaporin 9)
- SLC8B1 (solute carrier family 8 member B1)
- GSPT2 (G1 to S phase transition 2)
- RNPEPL1 (arginyl aminopeptidase like 1)
- TTC33 (tetratricopeptide repeat domain 33)
- IFNA17 (interferon alpha 17)
- TRIM36 (tripartite motif containing 36)
- RNF126P1 (ring finger protein 126 pseudogene 1)
- DNMBP (dynamin binding protein)
- XKR8 (XK related 8)
- INO80D (INO80 complex subunit D)
- PKD1L1-AS1 (PKD1L1 antisense RNA 1)
- APBB1IP (amyloid beta precursor protein binding family B member 1 interacting protein)
- VANGL1 (VANGL planar cell polarity protein 1)
- CRABP2 (cellular retinoic acid binding protein 2)
- AKTIP (AKT interacting protein)

Gene list: tropine-6147
